Gene set: Absence Nkg2D Ligands Evasion GSE127959 1
Species: Homo sapiens
Database: Enrichr library RNAseq Automatic GEO Signatures Human
Study: GSE127959
Set type: genes differentially expressed between conditions of a GEO RNA-seq study

Up-regulated or higher (250):
ATP11A, UBL3, UNC5A, SLC26A11, FKBP15, RP11-211G3.2, RPL7AP64, SLC6A12, CTSB, TET2, SIRPB1, GLRX, LYZ, MBD2, SGSH, SNX11, TOM1, TMEM167A, IGF2R, CEBPD, LY96, FOSL2, CERT1, NFKBIZ, IQGAP1,
MAP2K1, VCAN, SIRPA, ZFP36, NHS, IFNGR2, PSAP, LYST, MAP3K3, SLC35A1, FCGR1CP, ATXN1, NLRP12, PAPLN, CD300C, CFLAR, APOA2, ACER3, CD300E, ZSWIM6, USP3, SNX27, CLEC1A, RP11-44F14.1, RP1-130L23.1,
KIF1C, SLC43A2, RCBTB2, SIGLEC14, ASGR1, MINK1, SETD7, SIRPD, STS, YPEL2, SLC15A3, RBM47, VAV2, BLOC1S1, KLF11, TNFSF10, TNFRSF10B, NACC2, ADA2, CYRIA, HEXB, QKI, FCGRT, RP4-576H24.2, ZNF503,
ISY1-RAB43, SIGLEC7, GABARAP, SLC31A2, TLR5, TMEM120A, SIGLEC9, DESI1, PRLR, HYCC1, HMOX1, RHOU, ARHGAP26, EVI2B, KCTD12, CRISPLD2, ATP6V0D1, RIC1, LILRB4, KDM7A, CHST15, ACSL1, FXYD6, PPP4R1L, CTD-3187F8.15,
CTSZ, S100A9, PPFIA1, SPG21, TRIB1, AKIRIN2, PIK3CD, UBXN11, NEU1, POU2F2, PLXDC2, ADAP1, CCR1, LRP1, ABCC3, ARRB2, SCIMP, LILRA6, CEBPB, TRIM8, MAFB, FCGR1BP, KLF2, CSTA, C5AR1,
HSPA8P14, RNF175, SEPTIN7P8, GNS, HK3, MNDA, P2RX4, PILRA, TICAM2, CLEC7A, SAMD8, OSBPL11, AGFG1, CTSS, ZNF385A, ST3GAL5, FCGR1A, TBC1D12, ASAH1, CD14, CD86, OSTF1, AOAH, GPBAR1, RP11-588L15.1,
PEAK3, SRGAP2B, FCER1G, LILRB2, MS4A4E, IL17RA, CDH23, HIPK3, TKT, RRAS, C1orf162, THEMIS2, NFAM1, ANXA5, IL10RA, RP11-631M6.3, UPP1, BCL6, GPCPD1, CPPED1, LYNX1, CST3, LILRB3, HDAC4, MS4A14,
BST1, FYRD1, ARHGAP31, FCN1, TMEM150B, SERPINB8, MEGF9, NADK, IFNGR1, SLC26A6, PTPRJ, PRKACA, IL10RB, CLEC4A, NPTN, SLC8A1, ZNF106, SRGAP2, SOAT1, AZI2, FAM32BP, SLC11A1, CREBBP, MSR1, AC011380.8,
SLC7A7, MTF1, IL1RN, SMARCD3, ZDHHC7, PPT1, RXRA, MS4A7, PLD2, PLEC, SIRPB2, TMEM170B, EVI5, KCNE1, SH2B3, DEUP1, HVCN1, LACTB, ZBTB18, HAUS1P1, C19orf38, RP11-745A24.1, VDR, TLR8, ARAP3,
TNFRSF1B, NHSL2, NLRC4, P2RY12, ADAP2, C9orf72, RASSF4, HOOK3, CDC42EP3, ZEB2, MAP3K2, SMAP2, LRRC25, TMT1A, ADCY9, SNX30, CTSH, SMCO4, VSIG2, IGSF6, NUMB, GIMAP8, GAS7, COTL1, MS4A4A

Down-regulated or lower (250):
ACP6, ADAM12, ADGRG1, ADGRG5, AGBL5, ALDH18A1, ALDH5A1, ALDH6A1, ALS2, ANAPC1, ANKRD33B, ARMC9, ATP2C1, ATP8B2, B3GALNT1, B4GALT6, BAG2, BBOF1, BCKDHB, BCL11A, BCL2, C10orf95, C16orf46, C9orf43, CABLES1,
CARD11, CARMIL2, CASP6, CCDC102A, CCND2, CCT2, CD69, CDK14, CDK6, CEP290, CEP41, CEP70, CFAP126, CFAP36, CHST10, CMBL, CNST, COL4A5, COX11, CPXM1, CSTF3, CSTPP1, CTPS2, CYTL1, DARS1,
DCAF13, DCAF4, DDX31, DENR, DHCR7, DHRS11, DIMT1, DKC1, DNAJC1, DNMT3A, DNMT3B, DOK4, DPY19L2, DPY19L2P1, DUSP14, DYTN, EFCAB7, EMID1, ENOSF1, ERG, EXD2, EXTL2, FAM161A, FAM30B, FAM30C,
FANCL, FGF17, GATA2, GLMN, GNL3, GNPNAT1, GPR146, GRB10, HAUS5, HNRNPA1L2, HSF5, HSP90AB1, HTATSF1, IFT22, IFT38, IFT46, IMPDH2, INKA1, INTS13, IPO11, IPO5P1, ISYNA1, KANK1, KAT6B, KBTBD4,
KCNK5, KICS2, KIT, KLHDC9, KLHL23, KRT17P1, KRT17P2, LANCL1, LARS1, LMLN, LNP1, LRBA, LYRM7, MALRD1, MAP7, MAST4, MCRIP2P1, MDC1, MDN1, MEST, METAP1D, MIR1915HG, MPL, MRPL39, MSANTD3,
MTNAP1, MZB1, NAT10, NDUFAF6, NDUFS5P1, NFATC2, NLRC3, NME7, NOB1, NOL11, NOP56, NPM2, NUCB2, NUDCD1, OCIAD2, OR14L1, OR2W3, OR52N2, PARP1, PGAP2, PGM2L1, PHOSPHO2, PKIG, POLD2, POLR1B,
POLR1F, PPAT, PRDM16, PRKCQ, PRRT1, PRSS57, PTPN7, PTPRCAP, RAB38, RAG1, RASGRP3, RAVER2, RBFA, RHEX, RNF144A, RP11-347C18.4, RP11-544M22.13, RPP40, SAMD10, SCFD2, SCMH1, SCML2, SEPTIN1, SEPTIN6, SINHCAF,
SLA2, SLC27A2, SLC29A2, SLC9A7, SMC4, SMIM24, SMYD5, SOX12, SPACA9, SPNS3, STRBP, SULT1C4, SUPT3H, SV2A, SVIP, SYTL4, TASP1, TESPA1, TET1, TEX10, TFB2M, TFDP2, TGFBRAP1, THNSL1, TIE1,
TM7SF3, TMEM177, TMEM220, TMEM25, TMEM67, TOM1L1, TP53BP1, TRBV12-3, TRBV12-4, TRBV13, TRBV20-1, TRBV5-4, TRBV5-6, TRBV5-8, TRBV6-6, TRBV7-5, TRBV7-6, TSC22D1, TSPAN2, TSPYL4, TTC24, TTC5, UBAP2, UNG, USP11,
VPREB1, WDCP, WDR3, WDR35, YES1, ZDHHC9, ZEB1, ZFP62, ZNF10, ZNF107, ZNF146, ZNF22, ZNF221, ZNF222, ZNF320, ZNF395, ZNF43, ZNF439, ZNF507, ZNF544, ZNF550, ZNF709, ZNF827, ZNF84, ZNRF1
